Organism: Homo sapiens
Source: Harmonizome dataset LINCS L1000 CMAP Signatures of Differentially Expressed Genes for Small Molecules
Set type: small molecule perturbation
Association: gene-small molecule associations by differential expression of gene following small molecule perturbation
Measurement: gene expression by L1000 assay

Increased expression (46):
- 1060P11.3
- ADAMTS1 (ADAM metallopeptidase with thrombospondin type 1 motif 1)
- BCL6 (BCL6 transcription repressor)
- BHLHE41 (basic helix-loop-helix family member e41)
- C3 (complement C3)
- CASP2 (caspase 2)
- CCN3 (cellular communication network factor 3)
- CLU (clusterin)
- CNPY3 (canopy FGF signaling regulator 3)
- CSNK2A2 (casein kinase 2 alpha 2)
- CSTA (cystatin A)
- CXCR4 (C-X-C motif chemokine receptor 4)
- DEGS1 (delta 4-desaturase, sphingolipid 1)
- EML3 (EMAP like 3)
- GALNT12 (polypeptide N-acetylgalactosaminyltransferase 12)
- GOLGA8B (golgin A8 family member B)
- GPER1 (G protein-coupled estrogen receptor 1)
- GPNMB (glycoprotein nmb)
- GRB7 (growth factor receptor bound protein 7)
- HNRNPL (heterogeneous nuclear ribonucleoprotein L)
- HOOK2 (hook microtubule tethering protein 2)
- ITGA7 (integrin subunit alpha 7)
- LGALS2 (galectin 2)
- LGALS8 (galectin 8)
- LGR5 (leucine rich repeat containing G protein-coupled receptor 5)
- LOC100505650
- LTBP3 (latent transforming growth factor beta binding protein 3)
- MAFF (MAF bZIP transcription factor F)
- MAN1A1 (mannosidase alpha class 1A member 1)
- MAOA (monoamine oxidase A)
- MBOAT7 (membrane bound acylglycerophosphatidylinositol O-acyltransferase MBOAT7)
- MTA1 (metastasis associated 1)
- NFIL3 (nuclear factor, interleukin 3 regulated)
- PKM (pyruvate kinase M1/2)
- PLCB1 (phospholipase C beta 1)
- PTGS1 (prostaglandin-endoperoxide synthase 1)
- SERPINF1 (serpin family F member 1)
- SGK1 (serum/glucocorticoid regulated kinase 1)
- SLC1A3 (solute carrier family 1 member 3)
- SPINK2 (serine peptidase inhibitor Kazal type 2)
- SRSF6 (serine and arginine rich splicing factor 6)
- STX3 (syntaxin 3)
- TRIM2 (tripartite motif containing 2)
- TXNL4B (thioredoxin like 4B)
- WFDC2 (WAP four-disulfide core domain 2)
- WNT5A (Wnt family member 5A)

Decreased expression (49):
- CDC20 (cell division cycle 20)
- ANXA3 (annexin A3)
- MARCKSL1 (MARCKS like 1)
- PCDH9 (protocadherin 9)
- PLAC8 (placenta associated 8)
- PLIN2 (perilipin 2)
- UPP1 (uridine phosphorylase 1)
- DSTN (destrin, actin depolymerizing factor)
- CXCL12 (C-X-C motif chemokine ligand 12)
- ID3 (inhibitor of DNA binding 3)
- PXMP2 (peroxisomal membrane protein 2)
- ZNF185 (zinc finger protein 185 with LIM domain)
- NFIB (nuclear factor I B)
- TFPI2 (tissue factor pathway inhibitor 2)
- ARL6IP1 (ARL6 interacting reticulophagy regulator 1)
- CSRP1 (cysteine and glycine rich protein 1)
- CAST (calpastatin)
- THBS1 (thrombospondin 1)
- UBE2C (ubiquitin conjugating enzyme E2 C)
- CENPA (centromere protein A)
- CD24 (CD24 molecule)
- TFF1 (trefoil factor 1)
- VPS28 (VPS28 subunit of ESCRT-I)
- HBD (hemoglobin subunit delta)
- VCAN (versican)
- COX7A2 (cytochrome c oxidase subunit 7A2)
- CRABP1 (cellular retinoic acid binding protein 1)
- PTX3 (pentraxin 3)
- DKK1 (dickkopf Wnt signaling pathway inhibitor 1)
- CDKN1B (cyclin dependent kinase inhibitor 1B)
- ICAM2 (intercellular adhesion molecule 2)
- RPS27L (ribosomal protein S27 like)
- PHLDA1 (pleckstrin homology like domain family A member 1)
- PDGFC (platelet derived growth factor C)
- ID1 (inhibitor of DNA binding 1)
- MARCKS (myristoylated alanine rich protein kinase C substrate)
- FABP5 (fatty acid binding protein 5)
- EIF4E2 (eukaryotic translation initiation factor 4E family member 2)
- STOM (stomatin)
- PLK1 (polo like kinase 1)
- GPM6B (glycoprotein M6B)
- TM4SF1 (transmembrane 4 L six family member 1)
- DLGAP5 (DLG associated protein 5)
- TUBB2B (tubulin beta 2B class IIb)
- GPRC5A (G protein-coupled receptor class C group 5 member A)
- KIF20A (kinesin family member 20A)
- ADIRF (adipogenesis regulatory factor)
- AURKA (aurora kinase A)
- PLAAT3 (phospholipase A and acyltransferase 3)

Set: BRD-K15108141_gemcitabine_NCIH2073_6.0_h_0.08_um
